# Bach2 KO mouse GSE30883 sample 2701

Organism: Mus musculus
Source: Enrichr library Gene Perturbations from GEO
Set type: genes differentially expressed after knockdown, knockout, mutation or overexpression of the named gene
Resource: http://www.ncbi.nlm.nih.gov/geo/

Up-regulated or higher (334):
2510002D24Rik, 6530402F18Rik, 7120432I05Rik, 9530009G21Rik, Actr3b, Adcy6, Afap1, Agl, Ahnak, AI661453, Akr1c12, Aldh1a7, Ang, Anxa4, Anxa9, Arhgap31, Arhgap42, Arhgap6, Arl5c, Atg4c, Atp13a5, Atp2b2, Atp2b4, Atxn1, BB287469,
BC005685, BC094916, Bdh1, Bicd1, Bok, C730037M02Rik, Camk1g, Camk2b, Camk4, Capn1, Capn5, Cav2, Cbln1, Cbr4, Cd28, Cd38, Cdh17, Cdhr2, Cdkn2c, Chd3, Chst11, Cldn1, Clec2i, Clic5, Cmah,
Cnn2, Colec12, Coro2b, Cpe, Cpeb2, Cpm, Crat, Crisp1, Cst7, Ctla2a, Ctla2b, Ctla4, Ctnnd1, Cuedc1, Cysltr1, Dcbld2, Ddx3y, Dennd3, Depdc7, Dipk1a, Dkk3, Dkkl1, Dnajc15, Dnajc6, Dntt,
Dock5, Dusp5, Efcab5, Egln3, Eid3, Eif1a, Eif1ad4, Eif1ad6, Eif1ad7, Eif2s3y, Elovl7, Emid1, Enam, Eng, Epcam, Epsti1, Errfi1, Ets2, Eya2, F9, Fam13a, Fam169b, Fam43a, Fat1, Fbp1,
Fcgr3, Fech, Fgl2, Filip1, Fkbp5, Fmnl3, Fnbp1l, Fndc3b, Foxf2, Frmd4b, Fstl1, Fut4, Fzd6, Gabbr1, Gadd45a, Galc, Gask1b, Gbp4, Gbp8, Gca, Gcnt1, Gcsam, Gfi1b, Gimap3, Gimap4,
Gimap8, Gldc, Gm5111, Gpr65, Grb7, Gstm4, Gstt2, H2-Ab1, Hacd2, Hgfac, Hivep3, Hlx, Hpse, Hs3st2, Hspb8, Id2, Igf1, Il12rb1, Il27ra, Il5ra, Il6st, Inpp1, Inpp4b, Insl6, Ints10,
Ipmk, Irak3, Itga6, Itm2a, Jade2, Kdm5d, Kdm7a, Klf3, Klf8, Klhdc1, Klhdc2, Klrb1c, Lair1, Lat, Lcp2, Ldlrad4, Ldlrap1, Lhfpl1, Lipo1, Lrp8, Ly6a, Ly6f, Lyz2, Maged1, Malat1,
Man1c1, Manea, Map7, Mcu, Mela, Mgll, Mir708, Mirt1, Mmp14, Pfn2, Mpzl2, Mrtfb, Mt1, Mt2, Muc2, Myo7a, Mzb1, Naip2, Naip7, Ncam2, Nckap1, Ncor2, Ndn, Nid2, Nlrp1a,
Nol4l, Oaf, Ophn1, Or2h15, Or2z8, Osgin1, Pcbd1, Pctp, Pde10a, Pde5a, Pde7b, Pear1, Pgr, Phactr4, Phf19, Phyh, Pir, Pla2g2f, Plagl1, Plpp2, Pls3, Plscr2, Plxnd1, Pmepa1, Pon3,
Ppic, Pramel3a, Prkaa2, Prkag2, Prkar2a, Prkcq, Prm1, Prune2, Psd3, Pstpip2, Ptgir, Ptpn5, Qsox1, Rab31, Raet1a, Raet1b, Raet1e, Raph1, Rarres1, Rasd1, Rbm47, Rbms3, Rbpms, Renbp, Rilpl1,
Rassf4, Rnf125, Ros1, Rpl3l, Rps6ka2, Ryr2, S1pr1, Sccpdh, Scd1, Scel, Sdr39u1, Sec24d, Sema5a, Serpinb9, Sertad4, Sgip1, Sgk1, Sh2d1b1, Skil, Slamf6, Slamf7, Slc17a8, Gda, Slc37a1, Slc44a1,
Slc6a13, Slc75a1, Slc7a7, Slc9a9, Slco1a5, Slco1a6, Slfn1, Slpi, Smoc1, Sntb1, Sox15, Ssc5d, Stub1, Syde1, Syne1, Tap2, Tcaim, Tcp11l1, Tenm4, Tfpi, Tgfb3, Thbd, Tirap, Tlr4, Tlr7,
Tm7sf3, Tmem100, Tmem132e, Tmem59l, Tmem86a, Tmprss4, Tmt1a3, Tph1, Tpm1, Trgv1, Trmt9b, Trpc4, Trpc5os, Tspan15, Ttpa, Tuba8, Tubb6, Ubash3a, Uty, Vkorc1, Wdfy3, Xbp1, Zbtb38, Zbtb8a, Zcchc24,
Zcchc3, Zfand4, Zfp182, Zfp345, Zfp442, Zfp558, Zfp827, Zfpm2, Zkscan16

Down-regulated or lower (266):
Cd80, Il1r2, Lgmn, Myo5a, Niban2, Bach2, Armcx3, Mfsd2a, Nfkbiz, Dclk2, Milr1, Igkv1-135, Cdkn2a, Sema4b, Bmpr2, Dhrs3, Tnfsf8, Emb, 1700025G04Rik, Rgs10, Large1, 4930429B21Rik, Ahrr, Tmem255a, Pafah1b3,
Iftap, Cdkl5, Endou, Ifitm3, E330020D12Rik, Eeig2, Ldlrad3, Tmem98, Gphn, Cxcr4, Snx10, Rnase6, Serpinb1a, Lgals1, Irs1, Arhgef9, H2-DMa, Abcc1, Samd9l, Flt3, Ctnna1, Emp3, Inka2, Pals1, Scpep1,
Rpp25, Klf12, Cobll1, Garem1, Cd22, LHFP, Hmces, Crim1, B3gnt5, Zfp462, Rcan2, Igf2bp3, Adgra3, Rgmb, Plxna3, Otulinl, Zdhhc2, Xist, Mgat4a, Ano3, Cd53, Capg, Spire1, Rag1, Rabgap1l,
Retreg1, Mreg, Adam19, Zfp760, Ryk, Tmem163, Uchl1, Magef1, Lgals3bp, Epha2, Trav14d-3-dv8, H2-DMb2, Aim2, Ms4a4c, Phactr2, Tdrkh, Ust, Casd1, Chst15, Kifap3, Neu1, Ern1, Lrrc4c, Vopp1, Il2ra,
Rassf2, Mctp2, Trem1, Lrrtm2, Ctss, Slitrk3, Pik3r5, Prelid2, Ddc, Map3k5, Rcbtb1, Gnai1, Ly6d, Gapt, Capn2, Tspan2, Sh2d5, Prdm8, Fcrla, Col5a2, Gadd45b, Rragd, Csgalnact2, Pld4, Syt1,
Ifi208, Cox7a1, Cd1d1, Dubr, Ramp1, Niban3, Ptafr, Serpine2, 9930111J21Rik2, Tiparp, Bahcc1, Card6, Pgf, Gria3, Clic6, Nt5e, Psrc1, Kcnk5, Airn, H19, Tnfrsf19, Plxdc1, Stxbp6, Ifitm1, Aldh2,
Ano10, Arsk, B4galnt4, Cul7, Bhlhe40, Rps6ka1, Cd74, Def6, Eda2r, Gm266, Cyth3, Zfp365, Rftn1, Lrrc28, Cyp2j9, Tspan3, Zfp951, Kcna5, Phlda3, Ptprs, Myl4, Tmem108, Bmpr1a, Inpp5f, Kcna3,
Zswim6, Tmed3, Adissp, Nova1, Sult1d1, Nkain1, Agpat4, Usp11, Egr1, St3gal5, Tmem267, Bcar3, S100a11, Ifi27l2a, Prrg4, Bche, Stk39, Spi1, Gas7, Plxdc2, Lhx2, Snord118, Zfp318, Septin10, Tmem74,
Map6, Cmpk2, Syt11, Satb1, Rnf130, Fgd2, Nr4a1, Vrtn, Iqgap2, Vsir, Gm5431, Igh-VX24, Acss2, Tbxa2r, Mid1, Kirrel1, Gm5424, Kcng1, Pam, Smad3, Crhbp, Gfra1, Nkd2, Rag2, Igkv1-117,
Sv2a, Btg2, Pvt1, Zmat3, AI504432, Igfbp4, Id3, Usp53, Gpm6a, Ccn3, Cask, Klrd1, Igkv9-120, Anxa5, Cd96, Ms4a6b, Sell, Iigp1c, Slc9a7, S100a10, Ifi213, Bcl2l1, Pla2g4a, Pik3r3, Angptl2,
Kynu, Bbc3, Csnk1e, Ephx1, Pim2, Plxnc1, Kif21b, Ahcyl2, Praf2, Dyrk3, Bcl2, Bfsp2, Grb10, Rnf144a, Gstk1, Slc16a14

Study: GSE30883
